Organism: Homo sapiens
Source: Enrichr library LINCS L1000 Chem Pert
Set type: genes differentially expressed after treatment with a drug or compound
Resource: https://clue.io/

Up-regulated or higher (41):
GSTM3, TSPAN13, SERPINA3, IFI27, IFIT1, IFI6, CST3, IL32, TFF1, MX1, PPBP, TM4SF1, HS2ST1, SERPINE2, MLLT11, CCNB2, TXNIP, AKAP7, TRD, DMBT1, NPY1R, IFI44L, HSPA1A, ALDH1A1, TGFBR3,
HLA-DOB, DNAJC12, AGR2, OAS1, TSC22D1, PEX11A, IFI44, FOSB, TRDV3, LGALS3BP, MAP3K5, COL4A5, TLE2, SLC27A2, TPD52L1, CST1

Down-regulated or lower (35):
- PTGER4 (prostaglandin E receptor 4)
- AMIGO2 (adhesion molecule with Ig like domain 2)
- EFNB2 (ephrin B2)
- SULF1 (sulfatase 1)
- MET (MET proto-oncogene, receptor tyrosine kinase)
- SORL1 (sortilin related receptor 1)
- DOK5 (docking protein 5)
- ACTA2 (actin alpha 2, smooth muscle)
- VCAN (versican)
- ZNF423 (zinc finger protein 423)
- CHI3L1 (chitinase 3 like 1)
- OLFM4 (olfactomedin 4)
- REEP5 (receptor accessory protein 5)
- ALOX5AP (arachidonate 5-lipoxygenase activating protein)
- AUTS2 (activator of transcription and developmental regulator AUTS2)
- MDFIC (MyoD family inhibitor domain containing)
- AHNAK2 (AHNAK nucleoprotein 2)
- PTPRO (protein tyrosine phosphatase receptor type O)
- BOP1 (BOP1 ribosomal biogenesis factor)
- PLEKHM1 (pleckstrin homology and RUN domain containing M1)
- SLIT2 (slit guidance ligand 2)
- RBM47 (RNA binding motif protein 47)
- PROM1 (prominin 1)
- PI3 (peptidase inhibitor 3)
- PODXL (podocalyxin like)
- PFN2 (profilin 2)
- CEP15 (centrosomal protein 15)
- LRIG1 (leucine rich repeats and immunoglobulin like domains 1)
- PPL (periplakin)
- BHLHE41 (basic helix-loop-helix family member e41)
- RGS1 (regulator of G protein signaling 1)
- SERINC5 (serine incorporator 5)
- CP (ceruloplasmin)
- S100A12 (S100 calcium binding protein A12)
- SESN1 (sestrin 1)

Gene list: LJP006 PC3 24H-AS-605240-0.37
